Gene list: Hepg2 Estradiol Estrogen Agonist GSE112983 2
Species: Homo sapiens
Database: Enrichr library RNAseq Automatic GEO Signatures Human
Study: GSE112983
Set type: genes differentially expressed between conditions of a GEO RNA-seq study

Up-regulated or higher (250):
A2M ABCC1 ABR ABTB2 ACTG1 ADM AFDN AGO2 AGXT AHNAK AHSG AKAP12 AKR1C1 ALB ALDOC ANGPTL2 APOBEC3C APOC3 APOL1 APOL2 APP ARFGEF3 ARG2 ARHGAP45 ARRDC3
ATM ATP10A ATP1A1 ATP1B1 AXL AZGP1 BHLHE40 BNIP3 BNIP3L BNIP3P1 BPIFB2 BRWD3 C2 C3 C4A C5 CA9 CABIN1 CCNL2 CD109 CD24 CEMIP CEP250 CFB CHST15
CITED2 CLMN COBLL1 COL27A1 COL2A1 CP CPE CPT1A CSTB CTDSPL CXCL16 DNAH17 DOCK6 DPP4 DSP DST DUSP1 EGFR EGLN1 EGLN3 EIF4A2 ELF3 ENO2 EPAS1 ERGIC1
ERO1A ERRFI1 ETFB ETS2 F5 FAM13A FARP1 FAT1 FBXO2 FGB FGL1 FHL2 FMNL2 FN1 FNDC3B FOSL2 FREM1 FST FSTL3 G6PC1 GABRE GBE1 GOLGA8A GOLGA8B GPR157
GPRC5A GPX3 HIVEP2 HK2 HP HPN HSPA1A HSPA1B HSPH1 IGF1R IGF2 IGFBP1 IGFBP3 IL1R1 INO80D INPP5D INSIG2 ISM2 ITGA2 ITIH3 ITPR3 IVNS1ABP JAG1 KANK1 KCMF1
KDM3A KDM7A KMT2C LOX LPIN2 LRRC37BP1 MAFK MAML2 MARF1 MATN3 MIMS1 MST1P2 MT-CO1 MT-CO2 MT-ND1 MT-ND2 MT-ND4 MT-ND4L MT-ND5 MT-ND6 MTND4P12 NDRG1 NFIL3 NGLY1 NIBAN2
NKD1 NPNT NPTXR P4HA1 P4HA2 PAQR8 PC PCGF5 PCK1 PDGFB PDK1 PEG3 PFKFB3 PFKFB4 PGK1 PHKA2 PIEZO2 PIM1 PLCXD1 PLEKHA1 PLEKHA2 PLIN2 PLOD2 PLXND1 PPARG
PPARGC1A PROM1 PRRC2B PTPRF PTPRH PTTG1IP QSOX1 RAPGEF1 RELN RIMKLA RIOK3 RNASET2 RNF128 RNF19A RNF213 RORA RP11-514O12.4 S100A16 SACK1A SCN9A SEMA3G SERINC2 SERPINA11 SERPINA3 SERPINA5
SERPINA7 SERPINE1 SERPINE2 SESTD1 SH3BP4 SLC1A2 SLC2A3 SLC5A3 SLC6A14 SLC6A8 SLCO4A1 SMIM3 SORBS1 SORL1 SRRM2 STK17A SYBU SYT7 TFR2 TFRC TIMP3 TINAGL1 TM4SF1 TMC7 TMCC1
TMEM123 TMEM37 TMEM45B TMEM94 TNFRSF10D TNS1 TTYH3 UGP2 USP34 UTRN VEGFA VSIG10L VTN WDFY2 WSB1 WSB2 WWTR1 YEATS2 ZBTB38 ZFHX3 ZHX2 ZIM2 ZMIZ1 ZNF395 ZNF704

Down-regulated or lower (250):
CTNNB1, EIF5A, EWSR1, DNAJC15, CENPE, MXD4, SLC7A9, KIF23, VPS26A, KIF20A, UTP11, TRIB3, HKDC1, CENPN, YWHAB, CDK1, PRDX1, RACGAP1, STMN1, CENPF, TSPYL1, SOAT2, TMX4, USP1, SMC4,
CDC20, MAP1LC3B, KDM4A, PLK1, MAP4K4, GLDC, ST6GAL1, HNRNPM, VCP, H2AX, XBP1, CLDN1, FAM53C, EIF2S2P4, CKS2, ASF1A, HACD2, SLC1A5, CFL2, NQO1, SKA1, AKR1B10, CASP3, EIF4A1, KIF4A,
TUBA1C, GMNN, SKP2, ALDH1A1, CKAP2, SEPHS2, TMEM98, HMGB1, KIFC1, TPX2, GDE1, UGT2B10, TRA2B, PDGFC, ARSB, TACC3, CCNB2, CHST9, SESN2, KPNA2, PSAT1, RRM2, SAE1, TOP2A, NCAPG,
MYBL2, FKBP3, TUFM, CHKA, ANLN, DCDC2, CDC123, PLLP, SLC7A1, HMGN3, VSNL1, NASP, CCNB1, AURKA, GRPEL2, RBM3, MIA2, LGR5, DCPH1, PRCP, TSPAN13, PECR, NUSAP1, PCNA, AKIRIN1,
SRSF3, DGAT2, NHSL1, SERPINA6, DAB2, SRSF1, PTTG1, PNRC2, DCAF6, GCNT3, TUBA1B, KIF11, CALM1, SLC38A3, PSPH, UGT2B4, CKAP2L, FAM171A1, SACK1D, ANTXR1, HMMR, ADH4, PSME1, ZNF117, SHMT2,
DHCR24, MARS1, FTL, TUBB4B, LRRC8D, ALDH2, ICAM1, CHMP2B, PROS1, JPT1, PAH, MAOB, MIXL1, UGT1A1, SPRY4, SUOX, DDC, STEAP1, CDC25C, APOA2, HNRNPA2B1, MAGED1, GPAM, ETV5, MYO10,
MKI67, CYP4F11, ASNS, ERV3-1, GARS1, CES1, SUB1, CPVL, ZNF542P, SMLR1, PCSK9, BUB1, CLIC4, ADI1, SNX5, TRIM24, ALG1, NDC80, BZW1, TFDP1, ARL6IP1, YARS1, TMT1A, SPAG5, EPB41L1,
EVA1A, IDH1, CTH, ZWINT, PHGDH, SLC7A11, MGST1, HERPUD1, HAT1, SRXN1, EZH2, MRS2, KIF2C, RCAN1, FGFR3, FUCA2, NUF2, PCTP, OAZ1, HMGB3, TTK, PBK, NDUFV2, PCK2, ODC1,
H2AZ1, KIF20B, CALR, LMNB1, FGG, CD302, TNFRSF10B, SLC16A10, DHRS2, HMGN2, CMTR1, SLC13A3, PPIF, ANTXR2, XXYLT1, SLC6A4, TXNDC12, EIF2S2, ATXN7L3B, PON2, MTHFD2, BCAT1, PRC1, SFPQ, NEK2,
LBR, ADH6, MRFAP1, EGR1, CCNF, PPIA, BIRC5, CENPA, HNMT, ABLIM1, CPN2, CDH2, ADH5, ATF4, HNRNPAB, ANXA6, DCBLD1, PCYT1B, AFP, TXNRD1, PRR11, LCLAT1, CCNA2, HMGB2, GCNT2
